Gene list: GSE190384,GSE190386 6 V 4 FULVESTRANT HUMAN
Species: Homo sapiens
Database: Enrichr library RummaGEO DrugPerturbations 2025
Study: GSE190384, GSE190386
Set type: genes differentially expressed after treatment with a drug or compound
Resource: https://rummageo.com/

Up-regulated or higher (604):
AACS, AARS1, ABCD4, ACLY, ADAP1, ADCY6, ADGRB2, ADPRS, AGO1, AK2, AKIRIN1, ALYREF, AMZ2, ANGEL1, ANP32B, AP1S1, APAF1, APOLD1, APPBP2, AREG, ARFGEF1, ARL3, ARMC6, ARMH3, AS3MT,
ASAP2, ASB6, ASCL2, ATAD3B, ATIC, ATN1, ATP5IF1, ATP5ME, ATP5MK, ATP6V1E2, ATXN10, B4GALNT4, BAZ1B, BCDIN3D, BCL7B, BCL9L, BECN1, BICDL1, BIN3, BORCS7, BSDC1, BTBD6, C11orf24, C11orf98, C12orf75,
C19orf33, C1orf122, C1orf216, CABLES1, CACNB3, CACNG4, CALM1, CAP1, CAV1, CAV2, CCAR2, CCDC28B, CCDC43, CCDC47, CCDC57, CCDC71L, CCDC85B, CCDC92, CCNT1, CCZ1B, CD151, CD81, CDC42EP4, CDC45, CDCA8,
CDK11A, CDKN1B, CEP76, CEP83, CFAP36, CHAF1A, CHCHD4, CHMP1A, CHMP1B, CISD2, CITED4, CLEC16A, CLSPN, CNNM2, COA3, COG4, COG5, COL16A1, COL18A1, COL9A2, COLGALT1, COPB1, COX16, COX6C, COX8A,
CPNE7, CPT1A, CSNK1D, CSPP1, CTDNEP1, CTDP1, CTPS1, CUX1, CYBA, DCXR, DDN, DDX19A, DDX42, DDX6, DEGS2, DHDDS, DNAJC4, DNAJC8, DTNA, DUSP9, DUT, DYM, EAPP, ECSIT, EEF1A1,
EFEMP1, EGR3, EIF3D, EIF3I, EIF3K, EIF3L, EIF4A1, ELOF1, EML1, ENO2, EPB41, ERH, ESPL1, ETV5, EVL, EXO5, EXT1, EYA3, FABP5, FAM120A, FAM131A, FAM50A, FAM76A, FBRS, FBXO3,
FBXO44, FCF1, FEM1C, FIS1, FKBP2, FKBP4, FKBP8, FN3KRP, FSTL3, FZR1, GALK1, GALNT1, GALNT3, GCLC, GCN1, GFUS, GMEB1, GNAQ, GNL2, GNL3L, GNPDA1, GREB1, GRIK3, GSTO1, GSTZ1,
GTSE1, H3-3B, HDAC1, HDAC2, HDAC7, HIRIP3, HNRNPA1L3, HNRNPH2, HNRNPK, HNRNPL, HNRNPM, HPS6, HRAS, HSBP1, HSP90B1, HSPA2, HSPA5, HSPB8, ID3, IDS, IER3IP1, IER5L, IFT46, IGFBP4, IKBIP,
ILF3, INO80E, INPP5B, INTS13, IQCC, ITGB4, ITPR2, KAT2A, KATNAL2, KCNK6, KCTD20, KDM4B, KHDRBS1, KIAA0319L, KIAA0930, KLF4, KMT5A, KPNA6, KRABD2, KRT19, KTN1, KXD1, LBHD1, LDB2, LDHA,
LDHD, LDLR, LEMD3, LMAN2, LRRC23, LSM10, LSM14A, LSR, LTBP3, LY6E, MACF1, MAP3K3, MAP3K9, MAP7D1, MARCHF9, MARCKSL1, MARS1, MAZ, MCM6, MEAF6, MECR, MED11, MED18, MED6, METTL2B,
MEX3C, MFSD12, MGP, MISP, MKS1, MNMIP1, MNX1, MOCOS, MPST, MRGBP, MRPL13, MRPL14, MRPL20, MRPL23, MRPL37, MRPL38, MRPL4, MRPL48, MRPL58, MRPS15, MRPS24, MRPS35, MTBP, MTCH1, MTDH,
MTFP1, MTHFD1, MTIF2, MTSS2, MYCBP, MYDGF, MYH10, NAE1, NAGK, NAT9, NCAPH2, NCMAP, NDUFA12, NDUFA9, NDUFC2-KCTD14, NDUFS5, NEIL2, NFKBIB, NFS1, NFYC, NHERF1, NHSL3, NKAIN1, NLK, NME2,
NOM1, NPC2, NPPC, NQO1, NR1D2, NTAQ1, NTN1, NUCB1, NUDCD3, NUDT22, NUP205, NUP62, OGA, OGG1, OTUB1, PABPC1, PABPC1L, PABPC4, PALM, PARD6G, PARK7, PCCA, PCDHB11, PCSK1N, PDCD11,
PDCD4, PDHA1, PEBP1, PEF1, PELP1, PERP, PFAS, PFN1, PGCKA1, PGR, PHACTR4, PHC2, PITPNC1, PLBD1, PLIN3, PLXNB2, PMS2, PNO1, POLM, POLR1B, POLR2H, POLR2L, POTEF, PPCS, PPIB,
PPIH, PPM1B, PPP1R10, PPP1R8, PPP4C, PPP4R1, PPP6R2, PPRC1, PPT1, PREB, PRG2, PRIM1, PRKAB1, PRKAG1, PRKAR1A, PRKCA, PRKDC, PRMT2, PRR11, PRR14, PSD3, PSMB2, PSMC5, PSMD7, PSMD9,
PTOV1, PTP4A2, PTPRA, PTPRS, PTPRU, PTTG1IP, PUM1, PXMP2, PYGB, RAB21, RAB35, RAB40B, RAB5C, RABL6, RACGAP1, RAD21, RARG, RBBP4, RBCK1, RBIS, RBM33, RBP7, RCC1, RDH11, RERG,
RFC4, RHOBTB2, RHPN2, RIMS3, RLF, RNF126, RNF13, RNF138, RNF19B, RNF216, RPL15, RPL23, RPL26, RPL27, RPL28, RPL36A, RPL37, RPL38, RPL41, RPL7, RPL7A, RPL8, RPS10, RPS16, RPS17,
RPS18, RPS19, RPS26, RPS29, RPS3, RPS6, RPS6KA3, RPS9, RRAGC, RSL24D1, S100PBP, SACK1H, SAFB2, SAP30BP, SDC3, SDF2, SEC14L2, SENP3, SERINC2, SETD1B, SEZ6L2, SF3A3, SFPQ, SFR1, SH2B2,
SHMT1, SIMC1, SIPA1L1, SIRAL2, SIRT6, SLC12A9, SLC22A25, SLC25A19, SLC25A42, SLX9, SMAD4, SMAP2, SMARCA4, SMARCD2, SMC3, SMIM12, SMIM14, SMNDC1, SMPDL3B, SNF8, SNRNP40, SNRPC, SNRPF, SNX9, SP8,
SPSB2, SQLE, SRSF2, SRSF3, SRSF4, SSH1, SSPN, ST14, STAT3, STK40, SUGP2, SULF1, SYF2, SYNC, SYNGR2, SYT1, TADA3, TAF12, TAOK2, TBC1D13, TBC1D5, TBCD, TBX2, TCEA1, TEAD1,
TEAD4, THOP1, THRAP3, TICAM1, TIMM21, TIMM50, TINCR, TIPE1, TK1, TLK2, TMBIM4, TMED4, TMEM138, TMEM161A, TMEM200B, TMEM205, TMEM234, TMEM39B, TMEM54, TMEM97, TMPRSS3, TMSB4X, TNFAIP1, TNFSF13, TNK2,
TOMM34, TP53I13, TPD52, TPD52L1, TPM1, TRAF4, TRAP1, TRAPPC3, TRIAP1, TRIB1, TRIM62, TRIM65, TRIP11, TRNAU1AP, TSEN54, TSLIG1, TSSC4, TTC19, TTC21B, TTC9, TUBB4B, TUBG1, TVP23C-CDRT4, TXLNA, UBA2,
UBA52, UBE2K, UBE3C, UBXN6, UGGT1, UHRF1, UNC13D, UQCRFS1, UTP11, UTP23, VAPA, VEGFB, VGF, VMA22, VPS33A, VRK1, VTI1B, WBP1L, WDR13, WSB1, YARS1, YBX1, YKT6, YTHDF2, YWHAH,
YWHAQ, YWHAZ, ZBTB7A, ZC3H12A, ZCCHC17, ZDHHC12, ZER1, ZFHX3, ZFP36L1, ZFP69, ZFP69B, ZMPSTE24, ZMYM1, ZMYM4, ZMYM6, ZNF185, ZNF236, ZNF24, ZNF362, ZNF397, ZNF638, ZNF639, ZNF684, ZNF688, ZNF689,
ZNF768, ZNRF1, ZSCAN20, ZSCAN30

Down-regulated or lower (85):
- PPP6R1 (protein phosphatase 6 regulatory subunit 1)
- PSMA1 (proteasome 20S subunit alpha 1)
- GPR3 (G protein-coupled receptor 3)
- GAPDH (glyceraldehyde-3-phosphate dehydrogenase)
- GPS1 (G protein pathway suppressor 1)
- MAP3K6 (mitogen-activated protein kinase kinase kinase 6)
- LYPLA2 (lysophospholipase 2)
- VPS72 (vacuolar protein sorting 72 homolog)
- ESR1 (estrogen receptor 1)
- TMEM222 (transmembrane protein 222)
- PLEKHM2 (pleckstrin homology and RUN domain containing M2)
- U2AF2 (U2 small nuclear RNA auxiliary factor 2)
- SEC61A1 (SEC61 translocon subunit alpha 1)
- PTMA (prothymosin alpha)
- EEF1G (eukaryotic translation elongation factor 1 gamma)
- AP2M1 (adaptor related protein complex 2 subunit mu 1)
- HSPA9 (heat shock protein family A (Hsp70) member 9)
- RPS5 (ribosomal protein S5)
- GPN2 (GPN-loop GTPase 2)
- RER1 (retention in endoplasmic reticulum sorting receptor 1)
- ZNF436 (zinc finger protein 436)
- GNAS (GNAS complex locus)
- CENPB (centromere protein B)
- SSRP1 (structure specific recognition protein 1)
- E2F2 (E2F transcription factor 2)
- MRPL30 (mitochondrial ribosomal protein L30)
- LONRF2 (LON peptidase N-terminal domain and ring finger 2)
- TMBIM6 (transmembrane BAX inhibitor motif containing 6)
- SKI (SKI proto-oncogene)
- PGAP6 (post-GPI attachment to proteins 6)
- PRPF31 (pre-mRNA processing factor 31)
- BST2 (bone marrow stromal cell antigen 2)
- NCOR2 (nuclear receptor corepressor 2)
- ARID1A (AT-rich interaction domain 1A)
- NBPF3 (NBPF member 3)
- PPP2R1A (protein phosphatase 2 scaffold subunit Aalpha)
- SELENON (selenoprotein N)
- FASN (fatty acid synthase)
- TPRG1L (tumor protein p63 regulated 1 like)
- EIF4G2 (eukaryotic translation initiation factor 4 gamma 2)
- ACTL8 (actin like 8)
- LRRFIP1 (LRR binding FLII interacting protein 1)
- KIF1B (kinesin family member 1B)
- TEAD2 (TEA domain transcription factor 2)
- ARHGEF16 (Rho guanine nucleotide exchange factor 16)
- HSPB1 (heat shock protein family B (small) member 1)
- HNRNPA2B1 (heterogeneous nuclear ribonucleoprotein A2/B1)
- PRDM16 (PR/SET domain 16)
- EIF4G3 (eukaryotic translation initiation factor 4 gamma 3)
- SERP1 (stress associated endoplasmic reticulum protein 1)
- ATP5F1E (ATP synthase F1 subunit epsilon)
- NPRL3 (NPR3 like, GATOR1 complex subunit)
- WASF2 (WASP family member 2)
- UBE4B (ubiquitination factor E4B)
- ARHGEF10L (Rho guanine nucleotide exchange factor 10 like)
- TUBA1B (tubulin alpha 1b)
- HNRNPC (heterogeneous nuclear ribonucleoprotein C)
- EPN1 (epsin 1)
- KAZN (kazrin, periplakin interacting protein)
- SNX17 (sorting nexin 17)
- GPATCH3 (G-patch domain containing 3)
- PREX1 (phosphatidylinositol-3,4,5-trisphosphate dependent Rac exchange factor 1)
- DNAJC5 (DnaJ heat shock protein family (Hsp40) member C5)
- MUL1 (mitochondrial E3 ubiquitin protein ligase 1)
- ACOT7 (acyl-CoA thioesterase 7)
- BSG (basigin (Ok blood group))
- KCNAB2 (potassium voltage-gated channel subfamily A regulatory beta subunit 2)
- SEC13 (SEC13 homolog, nuclear pore and COPII component)
- SIAH2 (siah E3 ubiquitin protein ligase 2)
- CDK4 (cyclin dependent kinase 4)
- PRKCA (protein kinase C alpha)
- MFN2 (mitofusin 2)
- POLR2E (RNA polymerase II, I and III subunit E)
- DAZAP1 (DAZ associated protein 1)
- RBM15 (RNA binding motif protein 15)
- ZDHHC18 (zDHHC palmitoyltransferase 18)
- EML3 (EMAP like 3)
- STARD7 (StAR related lipid transfer domain containing 7)
- KLHL21 (kelch like family member 21)
- FKBP1A (FKBP prolyl isomerase 1A)
- SYTL1 (synaptotagmin like 1)
- S100A9 (S100 calcium binding protein A9)
- CHPT1 (choline phosphotransferase 1)
- PCBP1 (poly(rC) binding protein 1)
- HPCAL1 (hippocalcin like 1)
